# RAMP3

Organism: Homo sapiens
Source: Harmonizome dataset LINCS L1000 CMAP CRISPR Knockout Consensus Signatures
Set type: gene perturbation
Association: gene-gene associations by differential expression of gene A following perturbation of gene B
Measurement: gene expression by L1000 assay

receptor (G protein-coupled) activity modifying protein 3. The protein encoded by this gene is a member of the RAMP family of single-transmembrane-domain proteins, called receptor (calcitonin) activity modifying proteins (RAMPs). RAMPs are type I transmembrane proteins with an extracellular N terminus and a cytoplasmic C terminus. RAMPs are required to transport calcitonin-receptor-like receptor (CRLR) to the plasma membrane. CRLR, a receptor with seven transmembrane domains, can function as either a calcitonin-gene-related peptide (CGRP) receptor or an adrenomedullin receptor, depending on which members of the RAMP family are expressed. In the presence of this (RAMP3) protein, CRLR functions as an adrenomedullin receptor. [provided by RefSeq, Jul 2008] (NCBI Entrez Gene Database, 10268)

Increased expression (250):
GNAS, LGALS3BP, RPS4Y1, PAK1, EIF1AY, CYP4B1, KDM5D, BEX4, PLAUR, LITAF, DDX3Y, GABARAPL1, TRIP6, WDR7, FIS1, KLF2, COG7, PNMA8A, AKR1C2, SOX11, GPRC5A, CD93, CFB, TFPI2, TNFRSF10B,
FABP7, ZMAT3, LRRFIP1, RGS5, ARPC1B, FXYD5, ASAP1, THBS2, LAMP3, C1orf54, TNFAIP3, AREG, ANXA1, CLNS1A, OXTR, MYH10, MTUS1, RGS4, HSPH1, CDKN1A, A2M, HLA-DQA1, PADI2, TMEM255A, CX3CR1,
C3, TRIM22, PUF60, ATP1A2, ITGAM, ASAP2, SELL, KLF6, MVP, ZDHHC7, DNAJC2, CCL20, OLFML2A, ATF3, CXCL8, MSN, EIF5A, FN1, ZNF91, UCP2, CAPG, XPO7, UCHL1, AKAP8, MEG3,
MBD1, TPM2, GPM6B, ARMCX1, DOK5, PLK2, HEY1, DDX21, SPARC, PPP2R3A, HSPA1A, HMOX1, EFEMP2, DEFB1, F3, PLIN3, SLPI, ZFAND5, FBXW7, TAC1, CRABP1, CAST, OGFOD1, PBX3, CLDN8,
KDSR, EEF1D, STOM, ARHGAP32, IFITM3, PABPC3, HMGA1, AKIRIN1, CEBPB, TNNC1, STAT3, IGFBP6, KRT13, PABPC4, FKBP11, TADA2A, SH2B3, IFI44L, CAPN3, FAM171A1, CELF2, ELF1, GSDME, SLC2A3, AP1G1,
EGR2, VPREB1, PRRG1, LYN, SRPX, ALCAM, SPTBN1, HSP90AB1, LBH, YWHAZ, TIMP3, ARMCX2, MKNK2, PKD1P1, G0S2, SAT1, STMN2, OPTN, FHL1, TMEFF1, MX1, GPX1, UBXN7, ARID4A, PRAME,
MME, PXDN, ABCA1, ANKRD11, USP7, AMPH, PSMA7, LTF, ZBTB43, ZFHX4, BTG3, RAB6B, ARMCX3, GTF2H2B, SEMA3C, NFKB1, CFI, AHCYL2, ANXA2P2, MAP1LC3B, RIPOR2, USP9Y, NPIPB3, LDB2, C5AR1,
IFIT3, DDX11, GPX7, TPBG, SIRPA, CLIC5, SRPX2, THSD7A, ELOVL2, JPT2, EEF1A2, ISG20, SLC16A2, AZIN1, ATP6V1H, VCL, BTG2, SLC18A1, NRXN3, CRYAB, RGS1, DENND5A, MYO5A, MICAL1, ZIC1,
CYP1B1, CDH1, MAFF, TACSTD2, SYT11, IFIT1, PTN, RAPGEF2, INHBA, KLF7, COX4I1, AZGP1, HTRA1, TARBP1, BFAR, FOSL2, FGG, ZFP36, MAGT1, FOXO1, RBM39, DDR2, DBN1, IFI27, NME4,
RUFY2, RGCC, POLR3E, ZNF394, CTSD, ECPAS, YPEL5, BCL3, SH3BP5, RPS27L, TAF10, TMCC1, OLFML3, WBP4, TSC22D2, HSPA12A, PMEPA1, PLAT, RHBDF1, DDIT4, PLEKHA1, CDH2, IL7R, AMPD3, NEBL

Decreased expression (249):
MAP7, HS2ST1, NFATC3, TPSAB1, AKR7A2, SSBP2, AGR2, CSRP3, HOPX, LYZ, TMEM106C, PMP22, SLC27A2, AKR7A3, CEBPA, NOTCH2, LGR4, SLCO4A1, ITGB3BP, PRDX2, XIC, IMPA2, TSPAN12, NPR3, CPB1,
ACTL6A, TMEM158, PPP1R3C, POLE2, FST, CXCL9, CITED2, HOXB6, TOB1, MAD2L1, SLC6A8, INSIG1, RRAGA, CLU, CDC20, CST3, FGFR3, DCK, PDGFRA, HMGN4, VCAM1, GALNT3, BTBD3, DCXR, PFKL,
RPA3, DLGAP5, GNAO1, ABCD3, PRKACB, RAMP1, PAN2, PPP3CA, ARHGAP29, PAX6, PDCD6, COMMD8, SPC25, HOXC6, HEPH, NUSAP1, SERPINE2, GSTM3, WT1, REG1A, SMC1A, CHKB, PHACTR2, SLC38A1, RACGAP1,
CD40, FASTKD3, UXT, VPS72, SUV39H1, PSPH, ADIRF, INPP5A, CENPM, PCSK6, IGFBP2, CCNG2, RPS6KA5, MTCL1, PRDX4, PEX3, MYCN, CDKN3, TMEM267, ARNT2, SELENOF, H2AC25, ACADM, CDC42EP3, OIP5,
SCGN, PON3, CALD1, PERP, BCL2L1, TPD52L1, SOX9, DPM3, FZD5, KRT19, DACH1, AMDHD2, CST4, MYB, CD46, SPTSSA, APOA1, HLA-DMB, GUCY2C, RGS13, BAD, CTSC, AMIGO2, SRP9, NTS,
EPCAM, MMP1, RIN2, KANK1, PPA2, NEK2, CD320, IGFBP4, EIF1AX, ADARB1, TIA1, C4BPB, TMX1, GATA6, FBXO5, FGFR1, CALML3, EPHX2, ALDOB, SOCS1, KYAT3, DDAH1, YEATS4, RRS1, CKS1B,
CBFA2T3, EPHB6, CENPX, NDC80, TDO2, GSTA1, DNAJC12, MRPL12, BCAT2, TXNDC9, LUC7L3, MAP3K5, ECHDC1, NR2F1, GJA1, SSX2IP, CRISP3, ACSL5, FASN, MGAM, CCL8, CDK1, TXNIP, CXCL3, RPS5,
MYRF, CXCL11, CSTA, CPA3, COMP, P4HB, PRSS3, SLC37A4, QPCT, SLC25A1, SMARCB1, REG3A, CCNB2, TMEM14A, TMEM126B, ZDHHC11, RAB20, IGFBP1, APOC3, PAXIP1, SHMT2, ALDH3A2, DEK, PRUNE2, EMID1,
C1GALT1C1, HDC, ATF1, ESPL1, FUT9, PCYT2, RLIG1, CD1E, PLA2G4A, TSPAN4, TMEM14B, PTGDS, TMEM106B, H2BC5, CPS1, CDKN2C, CHN1, ENPP2, NDP, ELOVL6, GLO1, MIOS, RAB25, NFE2L3, AIMP1,
BSG, APOA4, PLEKHF2, KANK2, CLGN, PLA2G7, KIF18B, RAD51AP1, E2F8, ING2, SLC3A1, CDK8, TENT4A, MYBL1, PAWR, POF1B, PTMS, PRKD3, TOX3, ECT2, MRPL42, KIF20A, SCLY, SNAP29

Link: https://ncbi.nlm.nih.gov/gene/10268
